BRD-K49676673
Homo sapiens, Harmonizome dataset LINCS L1000 CMAP Chemical Perturbation Consensus Signatures

Set type: small molecule perturbation
Association: gene-small molecule associations by differential expression of gene following small molecule perturbation
Measurement: gene expression by L1000 assay

Increased expression (14):
TCIM NFATC3 DNAJC15 MT2A CDK14 QTMAN MRPL34 SGK1 TFB1M BANK1 DCTN4 FAM174B ASF1A HPD

Decreased expression (17):
SRC ANXA13 TM4SF20 ELMO2 CDH17 ARFGAP3 FCGRT CACNA1H CD300C CTSZ LAMB4 ANKRD40CL MYO1A CYB5R3 SLC7A7 SI TLR8
